# PDLIM2

Organism: Homo sapiens
Source: CM4AI KOLF21J CRISPRi Gene Perturbation Atlas, Harmonizome

Up-regulated genes (306):
ABCG5, ACP7, ACSL1, ACTR5, ADAMTS9, ADAT1, ADGRE3, AFDN, AGBL4, AGT, ALAS2, ALDH3B1, AMER2, ANGPT4, ANO3, ANXA1, AOC1, APOH, APOL1, ARK2N, ARMC6, ARSI, ASB17, ASB2, ATP13A4,
ATP2B2, AXDND1, B3GAT1, BBS5, BIRC3, BMP2, BMPR2, BORA, BTBD16, BUD23, C1orf141, C1QL2, C2CD2L, C2orf42, C5AR1, C6orf118, C9, C9orf85, CA5A, CAMTA2, CCDC121, CCDC77, CCR4, CCR6, CCR8,
CDH19, CEP20, CEP295, CEP95, CFAP141, CFAP161, CFAP44, CFAP99, CFP, CHMP5, CHST5, CIITA, CLNK, CPHXL, CPLX4, CSTA, CTAGE15, CXCL1, DAPL1, DCLK3, DDN, DDX60, DNAH11, DNAJB12, DNAJC5B,
DRD4, EAF2, EBF2, EDDM3A, EEF1AKMT3, EPHX4, ERAP2, ERVFRD-1, EXTL1, F5, FAM209A, FAM240A, FAM9B, FASTKD5, FERRY3, FKBP6, FLRT3, FNDC11, FNDC5, FNDC8, FOXA2, FOXP2, FOXP3, FPR3, FSCN3,
GAB4, GABRR3, GAGE10, GBA3, GCNT7, GDF6, GGACT, GGN, GNRHR, GPAT3, GPC6, GPR12, GPRC5A, GPX7, GSG1L2, H2BC21, H3C13, H4C11, HCLS1, HDAC10, HRCT1, HS3ST6, HSD17B13, IGSF1, IL5RA,
INSL6, INTS6L, IP6K3, IRF7, IRX3, ITGAX, ITPRID1, JAG2, JSRP1, KCNA7, KCNAB1, KCNK3, KCNMB1, KCNN4, KCTD4, KLK6, KLLN, LAMA2, LAMP3, LBHD1, LBX2, LDHAL6B, LRRC72, LRRC8E, LSAMP,
LSM8, LY6K, LYVE1, MAB21L4, MAEL, MAFK, MAPK8IP3, MC1R, MCHR2, MLIP, MPL, MROH5, MTCL3, MYCT1, MYH13, MZB1, NARS1, NCF1, NCMAP, NEU4, NFIX, NKD1, NLRP1, NLRP6, NNMT,
NPFF, NPIPB15, NPR2, NPR3, NR5A1, NRIP2, NT5C1B, NT5E, NUTM2G, OR2AG1, OR2B6, OR51B6, OSBPL7, OVOL1, PAX9, PCDHGB6, PEX7, PF4V1, PIGZ, PIH1D2, PKHD1, PNLDC1, POF1B, POU3F2, PPBP,
PPP1R8, PRDM8, PRELID1, PRELID3A, PRICKLE2, PRPF8, PRSS22, PRTN3, PTDSS1, PTPN22, PTPRC, PTPRE, RAB3GAP2, RAB6B, RAD9B, RAI2, RASD2, RBM24, REEP6, RERGL, RGS17, RHCG, RHOG, RHOJ, RIMKLB,
RP1L1, RPL39L, RPUSD2, RSPH6A, RYR3, S100P, SACK1A, SALL1, SDR9C7, SFMBT2, SFTPA1, SGPP2, SHC4, SHMT1, SIM2, SIN3B, SIRT4, SLC22A1, SLC22A25, SLC25A34, SLC28A2, SLC31A2, SLC36A2, SLC46A2, SLC46A3,
SLC52A1, SLC5A9, SLC7A14, SLC9A3, SMIM19, SMIM34, SMIM38, SMIM5, SNX24, SOWAHB, SPECC1, SPOCK2, SRSF11, STK4, STYXL1, SYPL2, TBX1, TBX15, TBXT, TDO2, TFEB, THTPA, TLR6, TMC2, TMEM204,
TMEM207, TMEM215, TMEM238L, TNPO3, TPSAB1, TRAF3IP3, TRIM39, TSHZ1, TSPYL2, UBE2QL1, UBOX5, UCP1, ULBP3, UNC93A, USP26, VSTM2L, VTCN1, WDR19, WDR64, WRN, ZAR1L, ZCCHC18, ZFP28, ZNF211, ZNF280D,
ZNF527, ZNF534, ZNF774, ZNF800, ZNF843, ZPBP
